Organism: Mus musculus
Source: Enrichr library Gene Perturbations from GEO
Set type: genes differentially expressed after knockdown, knockout, mutation or overexpression of the named gene
Resource: http://www.ncbi.nlm.nih.gov/geo/

Up-regulated or higher (288):
Ltb, Mael, Hoxa1, Nme1, Xlr3b, Phlda3, Atp6v0e, Tnfrsf12a, Snrpb, Aga, Cldn4, Fh1, Rpl8, Ift20, Btg2, Ca2, H2ac23, Cstb, Selenop, Spint2, Crip1, Psmb3, Dusp1, Vim, Mylpf,
Kdelr2, Dppa2, Lamp1, Gm2897, Cyct, Mt1, Serpine2, Rpl7, Avpi1, Laptm4a, Pdia3, LOC100048552, Supt4b, Nupr1, Gm4076, Sec61b, Id3, Ddit4, H3f3b, LOC100045866, Atp5mc1, Hmgb1, Gtf2b, Dusp5, Srsf5,
Atp5mc3, Ndufa1, Sap18b, Calr, Mdm2, Gabarap, Rack1, Hmgn3, Rbp1, Pnp2, Gm6788, Gng5, Gm9790, Nedd8, Coxfa4, Gapdh, Fstl1, Txndc17, S100a6, Abracl, Eif1ad6, Tmco1, Scamp1, Timm8b, Anxa3,
Zfp428, LOC100503055, Timm13, B2m, Rps14, Srp14, Cycs, Akr1b1, Mreg, Rpl31-ps12, Atp6v0c, Epha2, Alyref2, S100a11, Bex3, Uchl3, Alyreffm10, Polr2l, H2bc4, Fos, Tmem14c, Skp1, Id1, Mak16, Gm10709,
Rhox13, Atp5mj, 3930401B19Rik, Rps26, Ppa1, Micos10, Rexo2, Ctsl, Lefty1, Tex30, Eif3k, Hmox1, Atp6v1f, Rpl10, Lefty2, Eif3i, Uqcrc2, Syce1, Thbs1, Ftl1, Nr4a1, F2r, Gm15085, BC094435, Id2,
Gm13043, Chchd2, Tagln, Tex19.1, Dazl, GM3601, 2410006H16Rik, Ddt, Usp17la, H4c2, Gsto1, Hspa1b, Pdap1, Psmb2, Igfbp2, Actb, Rpl18, H1f10, Gm2710, Gm16374, Csnk2b, P4hb, Igfbp3, Pdpn, S100a10,
Nelfa, Sf3b5, Cdkn1c, Psmb5, Nop10, Bola1, Anxa5, H2bc13, Cyb5r1, Krt8, Atp5pd, Atf3, Atp5f1d, Tmsb4x, Atp5pb, Lsm8, Rps12, Anxa1, Zscan4a, Fbxo15, Gm8225, Ptma, Cripto, Ndufa12, Esd,
Slc35b1, Snrpd2, Cct5, Anxa2, Krt18, Slc2a1, Ero1a, H3c2, Tcstv6a, Suclg1, Hmgb1l, Uqcrfs1, Csrp1, Sry, Rps18-ps6, Med10, Vmp1, Lgals3, Dynll1, Gm7334, Mdk, Ppib, Tbrg1, Ldha, Cd24a,
Hpf1, Cops9, Psmd14, Orc6, Mest, Bloc1s2, Plin2, Gm5805, Sqstm1, Pmaip1, Rplp0, Znhit3, Paip2, Pfdn6, Cdkn1a, Mtm1, Timp1, Gm3150, Smdt1, Eif1ad8, Tcstv2c, Hmgn2-ps1, Fabp5, Capn2, Rnf149,
LOC100504949, E430024C06RIK, Selenow, H1f0, Gm3373, Psma5, Chordc1, Snrpf, Eif1, Pgk1, Ciao2b, Magohb, Rhox5, Oat, Pycr2, Sem1, Swi5, Rps23, Dusp6, Gabarapl2, Bgn, Gcsh, Bsg, Nptn, Rpl22l1,
Map1lc3b, Hint1, Chit1, Tex13b, Zfp560, Eif5a, AF067061, Lgals1, Rps27a, Ubb-ps, H4c3, Hsbp1, Snrnp25, Mt2, Gm10221, Gpx1, Naa38, Sec61g, Mrfap1, Rps10, Calcoco2, Ndufb7, Chac1, Fam162a, BC080696,
Lyplal1, Qdpr, Magoh, Psmb6, Tmsb10, H1f2, Nefl, Hspa5, Gm12508, Cox6a1, Sat1, Ccn2, Pnp

Down-regulated or lower (312):
1810009A15Rik, 2410087M07Rik, Abcc4, Abce1, Actg1, Actr3, Adh5, Adnp, AI503316, Akap12, Anapc5, Anp32e, Apex1, Apoe, Asns, AU018091, BB182297, Bccip, Bend3, Bex1, C1qbp, Calm2, Carm1, Ccnb1, Ccnb2,
Ccne1, Cct3, Cct6a, Cdc20, Cdk1, Cdt1, Cenpt, Chchd1, Chchd10, Ckb, Col18a1, Cox5a, Csnk1a1, Csrp2, Ctbp2, Dazap1, Dbf4, Ddx21, Dek, Dhx16, Dkc1, Dmrt1, Dppa4, Drosha, Ect2,
Eef1e1, Eef1g, Ei24, Eif2s2, Eif3a, Eif4b, Enah, Enc1, Eno1b, Enoph1, Ep300, Eras, Erdr1x, Erh, Espl1, Fabp3, Fasn, Fau, Fblim1, Fbxo5, Fem1b, Fkbp3, Fubp1, G3bp2, Gab1,
Galk1, Gars1, Gart, Gas5, Gjb3, Glod4, Glud1, Gm10268, Gm10335, Gm10923, Gm13430, Gm16409, GM19420, Gm19579, GM20253, Gm5643, Gm8203, Gm8615, Gmnn, Got1, Gsta4, H2ax, H3f5, Hat1, Hdac1,
Hirip3, Hmgcs1, Hmgn1, Hnrnpa1, Hnrnpd, Hnrnph2, Hnrnpm, Hnrnpul1, Hprt1, Hs6st1, Hsp90aa1, Hspa8, Hspd1, Hspe1, Hsph1, Idh3g, Idi1, Ifitm2, Ifitm3, Insig1, Rif1, Jade1, Jpt1, Kif11, Klf10,
Klf2, Klf9, Kpna2, Kpnb1, L1td1, Lamc1, Lap3, Larp1, Lig1, Lin28a, Lmnb1, LOC100503721, LOC630855, Manba, Mapk1ip1l, Marcksl1, Mars1, Mat2a, Matr3, Mcm2, Mcm3, Mcm3ap, Mcm4, Mcm5, Mcm6,
Mcm7, Mki67, Morf4l1, Morf4l1-ps1, Mrps18b, Msh6, Mthfd1, Mybl2, Mycn, Nap1l1, Nars1, Ndufa2, Ndufs1, Ndufs7, Nedd4, Nipsnap1, Nme2, Nop56, Nr0b1, Nucks1, Nudc, Nudcd2, Nup62, Nup88, Ooep,
Pabpc1, Pabpn1, Paics, Park7, Pcbp1, Pebp1, Pfn1, Pgam1, Phc1, Phgdh, Plk1, Pmm1, Pold2, Ppid, Ppm1b, Pprc1, Prc1, Prpf8, Prrc2b, Psat1, Psmd12, Psph, Psrc1, Ptch1, Ptprf, Lars1,
Rab9, Rabggtb, Ran, Ranbp1, Rbbp4, Rbbp7, Rbm3, Rbmxl1, Rbpms2, Rcc2, Rest, Rnps1, Rpa1, Rpl12, Rpl13a, Rpl14, Rpl17, Rpl18a, Rpl22, Rpl27a, Rpl3, Rpl35, Rpl35a, Rpl36al, Rpl37rt,
Rpl39-ps1, Rpl39l, Rpl4, Rpl6, Rplp1, Rps13, Rps20, Rps25, Rps27rt, Rps28, Rps29, Rps4l, Rps6-ps2, Rps6-ps4, Rps7, Rrm2, Rsl1d1, Rsl24d1, Ruvbl2, Sall4, Sarnp, Sars1, Tdh, Senp3, Serf2,
Sf3b1, Sgk1, Sgo2a, Sinhcaf, Slc25a39, Slc7a3, Snhg12, Snhg4, Snhg6, Snord47, Snrpd1, Snrpe, Sod2, Sox2, Srsf7, Ssr2, Sumo2, Syce2, Tcea1, Tcerg1, Tcfl5, Tcl1, Tcp1, Tdrd12, Tet1,
Tex10, Tfap2c, Tipin, Tkt, Top2a, Trim28, Tuba1a, Tuba1b, Tubb2b, Tubb5, U2surp, Uba2, Ubald2, Ubc, Ube2c, Uba52, Ubl3, Ubr5, Uhrf1, Uqcrb, Uqcrc1, Utp3, Vars1, Vbp1, Vdac1,
Wdr82, Xrcc5, Ywhah, Zcchc3, Zfp281, Zfp36l1, Zfp600, Zfp979, Zfp982, Zic3, Zmat3

Set: Rif1 KD mouse GSE55129 sample 1224
Study: GSE55129
